# JQ1-S

Organism: Homo sapiens
Source: PTMsigDB
Category: PERT-P100-DIA

Proteins with sites that go up (2):
- DCAF1 (DDB1 and CUL4 associated factor 1): S1000 up
- RPS6 (ribosomal protein S6): S235 up

Proteins with sites that go down (3):
- DHX16 (DEAH-box helicase 16): S103 down
- PLEC (plectin): T4030 down
- PRRC2C (proline rich coiled-coil 2C): T2673 down
